CPC017 HEPG2 6H-heat hydrochloride-10.0
Homo sapiens, Enrichr library LINCS L1000 Chem Pert

Set type: genes differentially expressed after treatment with a drug or compound
Resource: https://clue.io/

Up-regulated or higher (46):
- CASKIN2 (CASK interacting protein 2)
- MARS1 (methionyl-tRNA synthetase 1)
- AP3D1 (adaptor related protein complex 3 subunit delta 1)
- C6orf62 (chromosome 6 open reading frame 62)
- MKNK1 (MAPK interacting serine/threonine kinase 1)
- SLC5A6 (solute carrier family 5 member 6)
- OR10J1 (olfactory receptor family 10 subfamily J member 1)
- ERLIN1 (ER lipid raft associated 1)
- MBNL2 (muscleblind like splicing regulator 2)
- EIF3M (eukaryotic translation initiation factor 3 subunit M)
- CLN3 (CLN3 lysosomal/endosomal transmembrane protein, battenin)
- CYLD (CYLD lysine 63 deubiquitinase)
- WWC2 (WW and C2 domain containing 2)
- GPRASP3 (G protein-coupled receptor associated sorting protein family member 3)
- CYP51A1 (cytochrome P450 family 51 subfamily A member 1)
- DMWD (DM1 locus, WD repeat containing)
- EPOR (erythropoietin receptor)
- BID (BH3 interacting domain death agonist)
- SYNGR3 (synaptogyrin 3)
- HSP90B1 (heat shock protein 90 beta family member 1)
- ITGB3 (integrin subunit beta 3)
- SMC1A (structural maintenance of chromosomes 1A)
- NREP (neuronal regeneration related protein)
- CHRNA5 (cholinergic receptor nicotinic alpha 5 subunit)
- SLC14A2 (solute carrier family 14 member 2)
- TALDO1 (transaldolase 1)
- AKAP9 (A-kinase anchoring protein 9)
- ANKRD12 (ankyrin repeat domain 12)
- APOOL (apolipoprotein O like)
- LDB3 (LIM domain binding 3)
- LILRB3 (leukocyte immunoglobulin like receptor B3)
- PTK2B (protein tyrosine kinase 2 beta)
- CD81 (CD81 molecule)
- DICER1 (dicer 1, ribonuclease III)
- ALDOB (aldolase, fructose-bisphosphate B)
- C1orf35 (chromosome 1 open reading frame 35)
- CD40 (CD40 molecule)
- FPGS (folylpolyglutamate synthase)
- EP300 (EP300 lysine acetyltransferase)
- SQOR (sulfide quinone oxidoreductase)
- PMPCA (peptidase, mitochondrial processing subunit alpha)
- AKIRIN2-AS1
- AKR1A1 (aldo-keto reductase family 1 member A1)
- TMEM258 (transmembrane protein 258)
- CDHR1 (cadherin related family member 1)
- LAMB4 (laminin subunit beta 4)

Down-regulated or lower (22):
- ADAM28 (ADAM metallopeptidase domain 28)
- AGRN (agrin)
- ALDH6A1 (aldehyde dehydrogenase 6 family member A1)
- ARHGAP33 (Rho GTPase activating protein 33)
- ARSD (arylsulfatase D)
- ASMT (acetylserotonin O-methyltransferase)
- ATRAID (all-trans retinoic acid induced differentiation factor)
- ATXN7L1 (ataxin 7 like 1)
- BEND5 (BEN domain containing 5)
- CCR1 (C-C motif chemokine receptor 1)
- CD7 (CD7 molecule)
- CEACAM5 (CEA cell adhesion molecule 5)
- CPSF7 (cleavage and polyadenylation specific factor 7)
- CREBBP (CREB binding lysine acetyltransferase)
- HBB (hemoglobin subunit beta)
- HSPA13 (heat shock protein family A (Hsp70) member 13)
- HTR3A (5-hydroxytryptamine receptor 3A)
- MGRN1 (mahogunin ring finger 1)
- OR1D2 (olfactory receptor family 1 subfamily D member 2)
- PIN1 (peptidylprolyl cis/trans isomerase, NIMA-interacting 1)
- PTPRA (protein tyrosine phosphatase receptor type A)
- SGF29 (SAGA complex associated factor 29)
